Organism: Homo sapiens
Source: Harmonizome dataset Tahoe Therapeutics Tahoe 100M Perturbation Atlas
Set type: drug perturbation
Association: gene-drug perturbation associations by differential expression of gene following drug perturbation
Measurement: gene expression by RNA-seq

Increased expression (100):
LMO7 DNAJC15 SMAD3 INTS6 CYP3A5 AKAP13 LRCH1 EXT1 ANXA2 NFAT5 ASPH LCN2 ZSWIM6 VCL MYO1E ERN1 CTNNA1 BTBD9 AREG TPT1 HCN1 EFNB2 SIPA1L2 LPP PLSCR2
DSCAM FNDC3B SPTBN1 MAP7 GMDS PKM HKDC1 MCU TMC5 GCLC KYNU VMP1 ITGA2 C6orf132 B2M DNAJC3 BAIAP2L1 RFFL RNF213 TNFRSF21 CATSPERB ANKRD10 N4BP2L2 ERBIN SERINC5
MACC1 SHB TM4SF19 ADAM10 HIVEP2 PADI1 PRKCA CTNND1 RAD51B MCL1 EREG SP100 MCTP1 ATXN1 DIAPH1 ATP1B1 MBNL2 TJP1 SPAG9 ZBTB20 SEPTIN9 IFI6 TSC22D1 NABP1 DIP2B
YAP1 RBM47 LIMA1 MGAT5 TMTC2 CTNNB1 GULP1 TRIM2 FTL PGK1 FZR1 SIK3 TUFT1 POU2F2 GAREM1 ENO1 PERP KIAA1217 UBAP2 CALR MT2A MYO5B ZCCHC7 SDC4 UBE2H

Decreased expression (100):
LYZ, IFIT3, ZMYND8, TXNIP, IFIT2, USPL1, MX1, RIGI, CCNL1, SCD, PLA2G2A, ELF3, NPSR1, WDR43, BCLAF1, XAF1, GAPDH, PRPF3, WDR45B, HLA-B, NOP58, RLF, BRCA2, TFRC, HBS1L,
RBM39, NCOR1, MKI67, NIPBL, HMGB1, MATR3, DIAPH3, PRPF8, GNAS, ATP10B, PTMA, MUC13, ZNFX1, PARP4, RSRC2, PCK1, EIF3A, TOP2A, TMEM87A, ITGA6, PUM2, SLC20A1, CMPK1, SPATS2L, RBPJ,
ABCA1, PDS5B, AQR, LOC102724023, PTEN, TNFSF10, UBE3A, DHX9, PARP14, NCOA7, SPATA13, ITPKC, PDIA3, ZDHHC20, KLF10, DEK, HSPA9, FAF2, NUP160, PPP2R2D, GRAMD2B, XRN1, LMTK2, SMC4, MARCHF6,
UBAC2, EIF3H, YWHAE, TMEM62, POLR2A, STIL, NUP58, PNPT1, SLC9A3, ZMYM2, HNRNPD, OASL, SMAP2, EIF3D, GLO1, PTP4A1, SMCHD1, ATAD2, MAML2, RREB1, NAMPT, ADNP, FOXJ3, LRPPRC, TUBGCP3

Gene set: PH-797804_COLO 205
PH-797804 perturbation in COLO 205 cell line (Tahoe Therapeutics)
